# NNK Lung 100 mg-kg GSE64027

Organism: Mus musculus
Source: Enrichr library RNA-Seq Disease Gene and Drug Signatures from GEO
Set type: genes differentially expressed between conditions of a GEO RNA-seq study
Resource: http://www.ncbi.nlm.nih.gov/geo/

Up-regulated or higher (498):
Abca2, Abca3, Abhd2, Abr, AC149090, AC152063, Acaca, Ace, Acly, Acsl4, Actb, Actg1, Actn1, Actn4, Adam19, Adgre5, Adgrg1, Aff1, Agrn, Akap13, Alcam, Aldh2, Aldoa, Alkbh5, Als2cl,
Amotl2, Ank3, Ankrd11, Ano6, Aox3, Apoe, App, Aqp5, Arf3, Arfgef2, Arhgap31, Arhgap45, Arhgdia, Arhgef1, Arhgef2, Arid1a, Arpc1b, Atp11a, Atp1a1, Atp1b1, Atp2a3, Atp5f1a, Atp6v0a1, Atp6v0c, Atp7b,
Atp8a1, Axl, Azin1, B2m, B4galnt1, Baiap2l1, Baz2a, Bcam, Bgn, Bhlhe40, Brd2, Btg1, C4b, Nhsl3, Ccdc141, Ccl6, Ccn1, Ccn2, Ccnd1, Cd44, Cd68, Cd74, Cd93, Cdc42bpb, Cdh1,
Cds2, Cebpa, Chd4, Chi3l1, Chil3, Ciita, Cldn3, Clec7a, Clic4, Clstn1, Clu, Col4a1, Col4a2, Cpm, Cpt1a, Crip2, Csf2rb, Csf3r, Ctdsp2, Ctsa, Ctsb, Ctsc, Ctsd, Ctsh, Ctsk,
Ctss, Ctsz, Cxcl15, Cyb5r3, Cybb, Nopchap1, Dag1, Dapk1, Ddb1, Ddx17, Ddx39b, Dennd3, Dgkd, Diaph1, Dlc1, Dnm2, Dock9, Dram1, Dusp1, Dusp6, Dync1h1, Ece1, Eef1a1, Eef2, Eeig2,
Egfl6, Ehd4, Eif4b, Eif4g1, Eif4g3, Eif4h, Eif5a, Elovl1, Eml2, Eng, Entpd1, Ep300, Epas1, Epb41, Epha2, Erbb3, Esyt1, Etnk1, Ets2, Etv5, Ezr, Fam120a, Fasn, Fat1, Fbp2,
Fgfr2, Flii, Flna, Flnb, Flt1, Fn1, Foxp1, Fryl, Fth1, Ftl1, Furin, Fus, Gaa, Galnt2, Gas6, Gbp4, Gbp7, Glg1, Glul, Gm13394, Gm28661, Gvin2, Gm7336, Gnai2, Gnas,
Gnb1, Gnb2, Gns, Golm1, Gpnmb, Grina, Grn, H2-Aa, H2-Ab1, H2-D1, H2-Ea, H2-Eb1, H2-K1, H2-Q10, H2-Q4, H2-Q6, H2-Q7, H6pd, Hcfc1, Hdac7, Hdc, Heg1, Helz2, Herc2, Hexa,
Hipk1, Hsp90ab1, Hspg2, Huwe1, Icam1, Igha, Ighm, Igkc, Igtp, Iigp1, Iqgap1, Irgm2, Itga3, Itga9, Itgal, Itgax, Itgb2, Itm2b, Itpr1, Itpr2, Itpr3, Jchain, Jun, Jup, Kcnc3,
Kcnj15, Klf13, Kmt2a, Kmt2d, Kmt2e, Lama5, Lamb2, Lamb3, Lamc1, Lamc2, Lamp1, Lamp3, Laptm5, Lars2, Lasp1, Lbp, Lcn2, Lcp1, Ldha, Leng8, Lgals3bp, Lgi3, Lpcat1, Lpin2, Lpl,
Lratd2, Lrg1, Lrp1, Lrp10, Lrp2, Lrp5, Lrrc8c, Lrrk2, Ltbp2, Ltf, Luc7l2, Ly6e, Lyz2, Man2a1, Man2a2, Man2b1, Mcf2l, Me1, Mical2, Mink1, Mlec, Mlxip, Mmp15, Mpeg1, Mrc1,
Mtcl1, Muc1, Muc4, Myh7, Myh9, Mylk, Myo18a, Myo1c, Myo1d, Myof, Napsa, Nav2, Ncor1, Ndst1, Nedd4, Nherf2, Nisch, Nkx2-1, Nlrc5, Noct, Notch1, Notch2, Npc1, Npc2, Nr1d1,
Nucb1, Numa1, Oaz1, Ogdh, P4hb, Pabpc1, Pbxip1, Pcdh1, Pcdhgc3, Pcnt, Pcnx1, Pcx, Pdcd6ip, Pdzd2, Pfn1, Pi4k2b, Piezo1, Gpi1, Pitpnm2, Pkd1, Plcg1, Pld3, Plec, Pltp, Plvap,
Plxna1, Plxna2, Plxna4, Plxnb1, Plxnb2, Pnpla2, Podxl, Polr2a, Por, Ppp1r9a, Prickle1, Prnp, Prpf8, Prrc2a, Prrc2b, Prrc2c, Psap, Psmb8, Ptgfrn, Ptgs1, Ptprb, Ptprc, Ptprf, Ptprm, Pxdn,
Rab11fip1, Rab27a, Rac1, Rack1, Ralgapa2, Rin2, Rnase4, Rnaset2b, Rnf213, Rpl14, Rpl8, Rplp0, Rpn2, Rps2, Rps6, Rps9, Rrbp1, Rsrp1, S100a8, S100a9, Samhd1, Sash1, Sbno2, Scd1, Scd2,
Scnn1a, Sdc1, Sdc4, Sec16a, Sel1l, Selenop, Serinc3, Sf1, Sftpa1, Sftpb, Sftpd, Sgpp2, Shisa5, Shroom3, Sidt2, Sipa1l3, Sirpa, Slc12a2, Slc25a3, Slc25a37, Slc26a9, Slc34a2, Slc38a2, Slc38a6, Slc39a8,
Slc3a2, Slc43a2, Slc44a2, Slc6a6, Slc7a2, Slco2a1, Slco4c1, Smarca4, Smg1, Soat1, Son, Sorl1, Sort1, Spint2, Spock2, Spp1, Spry1, Srcap, Srebf1, Srebf2, Srrm2, Srsf5, Ssh2, St3gal1, Stab1,
Stard8, Stat1, Stat3, Susd6, Svil, Szt2, Taok3, Tap1, Tap2, Tapbp, Hc, Tcn2, Tef, Tfcp2l1, Tgfbi, Tgfbr2, Tgoln1, Tgtp1, Tgtp2, Thbd, Thbs1, Thsd4, Timp2, Timp3, Tjp2,
Tkt, Tln1, Tmbim6, Tmc4, Tmem164, Tmem245, Tnfaip1, Tnfrsf1a, Tnfrsf1b, Tns1, Tns2, Tpt1, Tpt1-ps3, Trf, Trim44, Trrap, Tsc2, Tspan11, Tspan7, Tspan9, Ttc7, Tulp4, Txnip, Uba1, Ubb,
Ubc, Ube2i, Ubr4, Ucp2, Vat1, Vcp, Vwf, Wars1, Wasf2, Wbp2, Wdfy3, Wfdc2, Wnk1, Wwc1, Xdh, Zbtb16, Zbtb20, Zdhhc3, Zfp36l1, Zfp36l2, Zfp704, Zmiz1, Znfx1

Down-regulated or lower (493):
Cd151, Acer2, Dctn4, Rps3a2, Morf4l1, Cdh11, Stom, Rabac1, Acot7, Sec14l3, Mdh1, Kif5b, Nes, Clk1, Calm3, Pcna, Rasgrp3, Cyth3, Rras2, P4ha1, Mcam, Postn, Ckm, mt-Nd2, Ca3,
Lyz1, Cav1, Mtmr6, mt-Nd6, Paip2, Gm29216, Col3a1, Serinc1, Cd34, Ghr, Vti1b, Xpo1, Arpc3, Tmem100, Actc1, Dnajc3, Hspa8, Fmo1, Rps6-ps4, Dync1li2, Serping1, Dync1i2, Arf2, Dpysl3, Colec12,
Stmn1, Mff, Scgb3a1, Hbb-bs, Zfp207, Sdcbp, Fcgrt, Sumo1, Rpl7, Dstn, Cdh13, Gsta3, Nrep, Lims1, Hspd1, Gabrp, Pde5a, Itga8, Specc1l, mt-Nd3, Ranbp2, Sptbn1, Fermt2, Ppia, Col4a5,
Med28, Cdkl5, mt-Co3, Col5a2, Laptm4a, Serpinb9, Podn, Dpep1, Nostrin, Idi1, Scgb3a2, Lmo7, Per1, Cct8, Tmco1, Zfr, Prex2, Rtkn2, Rnf141, Mamdc2, Chmp3, Ensa, Rarres2, mt-Co1, Cav2,
Cyp2f2, Sema3c, Vegfa, Ifngr1, Smc1a, Adh1, Akap5, Alas2, Nectin3, Anxa2, Hadhb, Ly6a, Hsp90b1, Pakap, Psma4, Vcam1, Spon2, Ccdc50, Hp, Usp46, Tra2a, Igfbp5, Gm15459, Tnni3, Akr1c14,
Magi3, Col6a3, Hpgd, Tra2b, Rpl41, Far1, Sulf1, Reg3g, Twsg1, Cfl1, Ahnak, Canx, Ogn, Tpm4, Uqcrh, Ipo7, Yes1, Il33, Ctnnb1, Gpx4, Gyg1, Plxdc2, Gucy1b1, Ybx1, Fmo2,
Abcb1a, Chmp5, Rhoc, Emcn, Aldh1a7, Bnip2, Acvrl1, Arhgap5, F2r, Dld, Itgb6, mt-Nd1, Tuba1b, Ccser2, Tubb2a, Anxa1, Tmod3, Sumo2, Pals1, Nr3c1, Ywhaq, Adgrg6, Cald1, Gpc3, Pdlim1,
Plce1, Fkbp4, Eif2s3x, Rplp1, Sparcl1, Hsph1, Serpinb6b, Cfd, Srsf3, Top2a, Efemp1, Rsu1, Cyp2b10, Nebl, Sptan1, Pnp, Pon1, Ddx5, Cbr2, Ndnf, H2az1, Msln, Upk3b, Tspan2, Pdpn,
Ptma, Fgf1, Eif4a2, Dnaja1, Hsd11b1, C2, Cryab, Arf1, Cst3, Rock2, Angpt1, Igfbp7, Ahsa1, Pmp22, Enpep, Mgp, Srsf7, Afap1l1, Arrdc3, Rpl31, Tmem204, Clock, Matr3, Rps24, Serf2,
Serpinh1, Enpp2, Spop, Luzp1, Fhl1, Zfp638, Hbb-bt, Ccl21a, Dynll1, Stip1, Zfp664, Col6a1, Rasgef1b, Aplp2, Prkar1a, Clic5, Itgb1, Ap3m1, Mme, Bnip3l, AU021092, Bmpr1a, Lgals1, Mfap4, Aqp1,
Cytl1, Cnn3, Hnrnpc, Gmfb, Hnrnph1, Cped1, Ces1d, Cct5, mt-Co2, Chchd2, Col6a2, Ppib, Lamp2, Plod2, Ssr3, Psma3, Psmc3, Clec2d, Sema3a, Tax1bp1, Icam2, Gm10123, Ankrd1, Pcolce2, Tcim,
Mmp2, Tspan8, Vamp3, Pdia6, Gsn, Gng11, Igfbp3, Hba-a2, Chordc1, Akt3, Macf1, Tmem123, Mob1a, Oat, Igfbp6, Abca8a, Thbs3, Abce1, Pdha1, Guk1, Vps35, Tsc22d1, Mapre1, Elapor1, Cp,
Ggta1, Pja2, Rps27, Strn3, Myl12b, Myo1b, Ager, Slk, Ctla2a, Cgn, Calm1, Rpl13, mt-Atp6, Emp2, Aldh1a1, Tsc22d3, Tm4sf1, mt-Nd5, Sar1a, Ccnd2, Pea15a, Fnbp1l, Morf4l2, Cdc42, Hmcn1,
Cyp4b1, Bzw1, Ech1, Tgm2, Cdo1, Pgrmc1, Arhgap29, Gpbp1, Mgst1, Creb1, Cebpb, Akap12, Tspan13, Eif4g2, Tnnt2, Trak2, Rps3, Cgnl1, Crip1, Myh10, Hopx, Prdx6, mt-Nd4, Rps25, Npr3,
Ddx3x, RP24-560O24, Cldn5, Cd81, Tspan12, Gpx3, Nbl1, Limch1, Col14a1, Calu, Banp, Zfp1009, Gnai3, Armcx3, H3f3a, Arap2, Myl4, S100a6, S1pr1, Map4k4, Clec3b, Ginm1, Npnt, Sdc2, Gja5,
Hspa1b, Dpt, Abi3bp, Zc3h11a, Ppp1cb, Calcrl, Cavin2, Cckar, Zkscan3, S100a16, Bmpr2, Serbp1, Smpdl3a, Zhx1, CAAA01147332, Tmem176a, Dnajb1, Hs2st1, Ttn, Krt7, Slc25a4, Wfdc1, Akr1b1, Nbeal1, Mat2a,
Rps5, Pafah1b1, Hnrnpf, Rpl23a, Ccdc47, Cdk19, Armcx4, Hba-a1, Sec62, Pam, Skp1, Slc29a1, Pcolce, Dynlt3, Sparc, Hmgb1, Myl6, Sema3e, Lrrn4, mt-Nd4l, Anp32a, Ssb, Emp1, Selenok, Wwtr1,
Bicd2, Ctsl, Tek, Gm8113, Tmem119, Psmb7, Copb2, Eif3a, Fubp1, Smurf2, Rnf144a, Dcn, Clec14a, Nptn, Emc3, Ptprd, Cd36, Inmt, Mal2, Hspa5, Dnajc8, Tcf21, Cavin1, Pls3, Tuba1a,
Tppp3, Pdgfra, Cyb5a, Gm15772, Myh6, Cacybp, Hsp90aa1, Anxa5, Col13a1, Lrat, Crk, Cnbp, Maoa, Cpq, Plekha1, Gimap4, Scn3b, Cdc42bpg, Kitl, Cd24a, Pkhd1l1, Gm4631, Muc5b, Calm2, Bag1,
Pigr, C3, Gpm6a, Stag2, Prdx1, Cfh, Cab39, Csde1, Scn7a, mt-Cytb, Coxfa4, Myl7, Pecam1, Cldn18, Pde4b, Errfi1, Ecscr, Fkbp9

Study: GSE64027
